Organism: Mus musculus
Source: Enrichr library RNAseq Automatic GEO Signatures Mouse
Set type: genes differentially expressed between conditions of a GEO RNA-seq study

Up-regulated or higher (250):
Aars1 Aarsd1 AB124611 Abcc9 Acaa2 Ackr1 Adamts5 Add2 Adgrg6 Adgrl1 Ak2 Akap12 Ampd3 Angptl2 Angptl4 Apeh Arap3 Arhgef25 Asap1 Ass1 Atp13a1 Atp1a3 Atp1b1 Atp5f1b Aurkb
Baz1a Bid Blvrb Bop1 Bsg Btbd1 Bub1b C1qbp Ca3 Cad Ccnd1 Ccnf Cct3 Cd19 Cd24a Cd7 Cd74 Cdca8 Cdh5 Cdk2ap1 Cdkn2c Cecr2 Cela1 Chaf1a Chchd10
Chdh Chtf8 Cks2 Clca3a1 Clec5a Clec9a Cluh Col5a1 Cox10 Creld2 Crip2 Cs Ctsg Cysltr1 Daam1 Dab2 Ddx18 Dlst Dtx4 Dynll1 E2f4 E2f8 Eif3b Eif3g Eif4a-ps4
Emilin2 Espl1 F13a1 F8 Fasn Fcgr2b Fgf11 Fkbp11 Fkbp4 Fkbp5 Flt4 Gas2l1 Gas7 Gdf3 Gemin5 Glcci1 Gm10053 Gm12669 Gm6311 Gnl3 Golm1 Gpc1 Gstm5 H2-Aa H3c13
H3c8 Hbb-bt Hdac7 Hmbs Hsp90aa1 Hsp90b1 Hspd1 Hspg2 Hvcn1 Hyou1 Idh3b Ifi30 Ifngr1 Igf2r Ighv2-2 Igll1 Il1rl1 Incenp Itgal Itgb2 Kel Kif18b Kif20a Klf1 Kmt5a
Kpna2 Larp1 Lcn2 Ldha Lifr Lrrc59 Lsm2 Ltf Ly6c2 Mars1 Mcm10 Mcm3 Mcpt8 Memo1 Mki67 Mmp14 Mmp8 Mogs Mrc1 Mrpl12 Ms4a2 Mt1 Mybl2 Myo1d Ncln
Necap2 Nid1 Nol6 Nolc1 Nop2 Nop56 Nrp1 Nsun2 Nxpe4 Orc2 Pa2g4 Pabpc4 Parm1 Pbx3 Pfas Pidd1 Piezo1 Pif1 Pik3r2 Pik3r6 Pitrm1 Pkd1l3 Pkhd1l1 Plbd1 Plk1
Poc1a Polr1b Ppm1g Prtn3 Psat1 Psmb3 Psmb5 Ptma Ptpn7 Ptprb Pyroxd2 Ran Ranbp1 Rangap1 Rbpj-ps3 Rcc1 Reep6 Rhag RP23-145I16.3 Rpn1 Rpn2 Rps2-ps6 Rrm2 Ruvbl2 Samd14
Sfxn1 Sh3bgrl3 Slc16a1 Slc22a23 Slc25a5 Slc29a1 Sppl2b Srm Stab2 Steap3 Sulf2 Susd2 Sva Tada2b Taf1c Tagln2 Tbrg4 Tcf3 Tfr2 Tfrc Tgfb1 Them6 Thop1 Tifab Timm50
Tjp1 Tkt Tmem119 Tmem97 Tnfaip2 Tnfsf13 Tnk2 Tomm5 Tpm4 Tspo2 Ttll12 Tuba1c Tubb4b Tyrobp Ucp2 Uhrf1 Urb1 Utp4 Vars1 Vdac2 Xylt1 Ybx3 Zfp462 Zfp568 Zmat3

Down-regulated or lower (250):
9030619P08Rik, Abca1, Abcg3, AC109138.1, Adam22, Adamts6, Adgrl4, Alcam, Angpt1, Anxa4, Arhgap18, Arhgap32, Arhgap6, Arhgef10, Arhgef3, Arhgef5, Arhgef6, Arl4c, Arrdc3, Asah2, Atosa, Atp6-ps, B2m, Baz2b, Bcl9l,
Bmpr2, Btg1, Btg2, Cacnb2, Cadps2, Camk1d, Camk2d, Cand2, Carinh, Carns1, Casp4, Ccl3, Ccl4, Cd274, Cd4, Cd69, Cd93, Cd96, Cep112, Chd2, Chl1, Clcf1, Clic5, Clk1, Coro2a,
Cpq, Crebrf, Csf3r, Ctla2b, Cux1, Cyp2j6, D930048N14Rik, Ddx60, Dennd1c, Dennd2d, Dhx58, Dmxl2, Dnajb4, Dnajb9, Dock7, Dpy19l3, Dst, Dusp1, Egr1, Hlf, Epb41l4b, Eps8, Eps8l1, Esr1, Exoc6b,
Eya2, F11r, Fam110b, Fam167a, Fgd1, Flt3, Fnbp1l, Fos, Fosb, Gabarapl1, Gbp6, Gbp8, Gbp9, Gcnt2, Ggt5, Gimap6, Glul, GM10717, GM10718, GM10719, GM10721, GM11168, Gm16485, GM17535, GM21738,
Gm29216, Gm43302, Gm45140, Gpr171, H2-Ob, H2bc4, H3f3b, Hoxa3, Hoxa7, Hoxa9, Ier2, Ier5, Ifi44, Ifih1, Igha, Ighg1, Ighg2b, Ighg2c, Ighm, Ighv1-81, Igkc, Igkv10-94, Igkv3-5, Igkv4-59, Igkv4-80,
Igkv5-48, Igkv8-21, Iglc1, Iglc2, Ikzf2, Il15, Il1r1, Iqsec2, Irf4, Itih5, Jchain, Jun, Jund, Kcnd1, Klhl24, Lax1, Ldhd, Lhcgr, Lrch2, Ltbp3, Ly6a, Maged1, Maml3, Mcl1, Mecom,
Med12l, Mef2c, Meis1, Mmp2, Mmrn1, Mpl, Msi2, Mtss2, Mx2, Myct1, Myo5c, Nabp1, Naip5, Nap1l3, Neurl3, Nfat5, Nrxn1, Nwd1, Oas2, Oas3, Oasl2, Ociad2, Pard3b, Pcp4l1, Pgr,
Phf21a, Phlpp1, Phxr4, Pkia, Plcb2, Plcg1, Pnrc1, Pou6f1, Ppfibp2, Ppp1r15a, Ppp1r9a, Ppp2r3a, Prkag2, Prkcq, Ptk2b, Ptpn21, Rab37, Rab6b, Rassf2, Rbp1, Rbpms, Rgs1, Rgs2, Rhobtb3, Rigi,
Ripor2, Zfp36, Rnf217, Robo4, Rtp4, Runx2, Scube3, Sema3d, Sesn1, Sgms1, Sgsm1, Sla2, Slc35d3, Slfn8, Slit2, Smarca2, Sorbs3, Sox4, Spint1, Spns2, Srgap3, Stat4, Stxbp4, Syde1, Syne2,
Tanc2, Tbxas1, Tcp11l1, Tet1, Thsd1, Tlr7, Tmem230, Tnip3, Trpc6, Tspan13, Ttc28, Ttc3, Utrn, Vangl2, Vipr2, Vldlr, Vmp1, Wfdc17, Xaf1, Zbtb20, Zfand5, Zfhx3, Zfp36l2, Zfp521, Zfp608

Gene set: Assembly Hira Maintenance Hematopoiesis GSE125154 1
Study: GSE125154
